Organism: Homo sapiens
Source: Harmonizome dataset LINCS L1000 CMAP CRISPR Knockout Consensus Signatures
Set type: gene perturbation
Association: gene-gene associations by differential expression of gene A following perturbation of gene B
Measurement: gene expression by L1000 assay

Increased expression (247):
LTF, TMT1A, VTCN1, DLK1, XIC, ALDH1A1, FZD6, MAP7, GABRP, COL4A5, RAD23B, MNAT1, CD9, CSGALNACT1, CXCL9, FGFR2, SLC31A2, S100P, HS2ST1, WFDC2, CCP110, HCRT, NCK1, SLC22A4, SLC15A2,
S100A12, DEFA4, RAD51AP1, SHC1, MPZL2, BBOF1, SDC2, KYNU, SLC39A8, APOBEC3B, MT1F, CDS1, KRT5, COL15A1, ID1, UPK1B, SYT1, ARNT2, MECOM, CAMP, IGF2BP3, PTK2, PRPF4, ISG20, ID2,
RFC5, BASP1, ANXA1, AKR1C3, LPAR1, EHF, MGLL, BPI, CLCA4, CXCL1, GRAMD1C, ANXA3, CD74, SFRP1, CHN1, BIRC3, CD58, SLPI, VAMP7, KRT23, SGK1, EFHC2, SUB1, GRB7, CEACAM8,
SRGN, MSH2, NIBAN1, AMPD3, EPCAM, DYNLT1, EPS8, LPAR6, PALM, PROM1, ASF1A, PBK, PPM1H, ITGA6, CCNC, FKBP4, CD40, PLS1, ANO1, DCPH1, PIR, TACSTD2, SPATS2L, SEMA4A, PLP2,
RAPGEF5, H2AC6, JCHAIN, MMP10, SCGB2A1, TSPAN6, PDLIM4, MDFIC, SMC1A, OGFRL1, SLC38A2, SAT1, TXNDC9, PSMD10, HLA-DPA1, AKR1C1, CAV2, SORL1, IQCK, BID, TCEAL9, LMO2, TFAP2C, CPM, CXCL10,
CXCL11, PLEKHF2, FGFR3, MRPL13, MMP9, EPB41L4B, PGCKA1, MAGEA3, ETS2, ETNK1, SH3BGRL, CSRP3, SAXO6, BTG1, CRIP2, DHRS9, NPL, KIF20A, PSMD5, RIDA, GGH, MT1G, SORBS2, SLCO4A1, IFT57,
MED21, STXBP6, TCN1, MICB, GDE1, H2AC8, ABHD3, PLPP3, FAM13A, PCSK6, BANK1, TSC22D1, SCARB2, TMPRSS4, IL15, HMGCS2, WNT5A, COMT, CYP4B1, KCNJ2, STEAP1, ASPH, CLMN, ECT2, ATG5,
RPS6KA5, CYB5R4, ERI2, MTA1, KRT15, DRC9, MMP7, TXN, CLDN1, SEC62, SCGB1A1, BIRC2, EDRF1, PTPN3, SERPINA1, DOCK9, CADPS2, COPS7A, PLA2G7, SSX2IP, DAXX, LYZ, DEPTOR, DYNLT3, RPAP3,
GNAQ, NR2F2, HIC2, FRAT2, ITM2C, CETN2, ACADM, CXCL13, AMMECR1, CEP43, CD34, H2BC5, PGD, CLDN10, RAD54B, PTP4A1, PDZD8, CAV1, ORC3, G6PD, RAB21, TSPYL5, ADAMDEC1, SNX13, TPBG,
KLF5, E2F8, HSPA4L, ERGIC2, PHACTR2, HLA-DMB, CTNNAL1, DDX3X, BDNF, SAP30, DUSP5, PRKAR2B, UPF3B, CCNO, CRELD2, PHF3, PIBF1, PDE8A, MERTK, PRAME, TSPAN13, LIMS1

Decreased expression (250):
RPS4Y1, EIF1AY, PCNA, KDM5D, DDX3Y, NPIPB3, AEBP1, PNMA2, SPEN, CRYAB, CX3CR1, DCT, USP9Y, THBS2, E2F2, HMGCS1, TYRP1, GUSBP3, COCH, ATP8B1, SULT1C2, ZNF160, MXRA5, SLC4A4, FIS1,
HOPX, TYMS, ARPP19, S100A10, ZNF721, MAF, NOP56, SPR, NDRG1, ACAA2, CDH2, SLC75A1, SPINK1, PHACTR1, PRKCA, MICAL1, PRR11, COLEC12, GPR137B, NSG1, LGALS4, INAVA, MGP, HAUS2, INSM1,
TUBB2B, ACTA2, NUSAP1, PBX3, DACH1, TIMP3, CD1E, PLAAT3, DPP4, DIP2A, FABP7, PMEL, ASS1, DMAC2L, F2R, CHGB, CYB5A, IER5, AAMDC, RHOBTB1, LIF, CELF2, ZMAT3, CPB1, ATP1A2,
TFF2, DSTN, CCNB1IP1, PHLDA2, ZNF611, CCND2, FGFR1, SCAF4, COX7A1, LRRC15, EDNRB, FBXW12, CYP3A5, POLR1B, NRCAM, IFI6, GTF2H3, GTF2H2B, DSP, SPINK2, SUPV3L1, LYN, ADO, GPX3, CDK5RAP3,
EEF1A2, ZNF91, HSPA1A, CCDC88A, ARSL, TTTY15, CAPN3, PDZK1IP1, LIPG, ETFB, ZEB2, DEGS1, LY6D, AGTR1, CD1B, NR4A2, PMP2, SCD5, SRSF5, GATM, KLK5, CHD7, SYT11, SETBP1, MEF2C,
FAM30A, POLR2J4, ZBED2, GOLGA8H, RNF128, DOK5, KIF3B, VCAN, OPHN1, REG3A, IFI27, PLA1A, NDRG4, GOLGA8A, CLTB, LCP1, DKK3, CDH17, ZBTB20, PRKDC, FOSB, SRC, XRCC2, SPATA20, ATIC,
SESN1, ABHD2, CYP27B1, LPCAT1, YLPM1, RPL36, PPFIBP1, CBS, PGC, NUAK1, LMO3, PKD1P1, CHMP2A, MEN1, SPOCK2, PTPRA, DDX39A, SST, GAP43, GATA6, CYP1B1, KCNE4, EGR2, PEBP1, SPRED2,
NEFM, RORA, COMP, LBH, PCDH9, SH3BP4, DNAJB1, PKIG, LAMP5, CYB561, RPL10, NRN1, EPS8L3, NOP53, ATP5ME, ALDH3A2, ZNF44, JUND, FCER2, CCNI, FHL1, SPON2, RAB6B, RRBP1, REG1A,
CA12, LRRC37A3, WT1, NEK3, SOX11, FERMT1, NDUFA3, HSPA12A, DHFR, BMP7, ALOX5AP, CKMT2, AREG, IDH3B, NME1, TNNC1, CALB1, TBX2, FLRT3, TMEM100, S100A7, CTSE, ZNF665, ZNF544, DPYSL2,
MLANA, SRRT, HAS2, ANKRD11, CNR1, KIF1A, HERC5, ESF1, TENM4, RPS25, SGCG, CCZ1B, CENPF, SH3TC1, SLC22A3, CLNS1A, SFRP4, MAP2K7, SMARCD2, TCEAL2, ILKAP, GPM6A, RBM34, AKAP1, THOC7

Gene set: PRKCZ
protein kinase C, zeta. Protein kinase C (PKC) zeta is a member of the PKC family of serine/threonine kinases which are involved in a variety of cellular processes such as proliferation, differentiation and secretion. Unlike the classical PKC isoenzymes which are calcium-dependent, PKC zeta exhibits a kinase activity which is independent of calcium and diacylglycerol but not of phosphatidylserine. Furthermore, it is insensitive to typical PKC inhibitors and cannot be activated by phorbol ester. Unlike the classical PKC isoenzymes, it has only a single zinc finger module. These structural and biochemical properties indicate that the zeta subspecies is related to, but distinct from other isoenzymes of PKC. Alternative splicing results in multiple transcript variants encoding different isoforms. [provided by RefSeq, Jul 2008] (NCBI Entrez Gene Database, 5590)
Link: https://ncbi.nlm.nih.gov/gene/5590
